GSE139975_3_v_0_rnf2_mouse
Mus musculus (genes given as human orthologs), Harmonizome dataset RummaGEO Gene Perturbation Signatures

rnf20/40 control isolated adult cms r26fscas9 2a gfp/+ myh7yfp/+ age postnatal 4 weeks sample type (gfp+) aav tnt cre vs rnf20/40 ko isolated adult cms r26fscas9 2a gfp/+ myh7yfp/+ age postnatal 4 weeks sample type (yfp+) aav tnt cre u6 rnf20/40grnas (RummaGEO, )

Study: GSE139975
Link: https://rummageo.com/term-search?q=GSE139975
Set type: gene perturbation
Association: gene-gene perturbation associations by differential expression of genes across RNA-seq samples from NCBI GEO
Measurement: gene expression by RNA-seq

Increased expression (940):
CD164L2, CMTM5, LPAR3, CILP2, DRP2, PBX4, STRC, IGSF5, CA9, SLC51A, CMTM1, TMEM229B, SEPTIN6, UCHL1, TRIM47, HFM1, MALRD1, ARNT2, COL11A2, PRR35, C1QTNF2, CES5A, DIPK1A, PAK3, PCOLCE2,
AMPH, SATB2, LRRC8E, SLC25A43, CFAP91, RGN, EOMES, PLPPR5, SLC19A3, TTC34, NCAM1, FST, COL6A5, SLC9A4, OTOA, SLIT3, ARF4, PPP1R1A, FER1L6, AMPD1, PROCR, JPH4, ST8SIA1, MYL1, ITM2A,
MXRA8, CTSZ, CACNG1, NOVA1, DPEP3, MYF6, UBE2L6, C11orf96, RTL9, SLC16A3, ASS1, SCRG1, SHISA3, ZPBP2, JAM3, RASL12, NEURL3, SLC26A7, FAM174C, NMNAT2, TEKT4, DHX58, QPCT, PDLIM2, ZP2,
CIB2, MYOM3, HTR1D, PLA2G4F, UNC5CL, HSPA2, MAP1A, RAB26, ANKRD10, COL4A4, EFHD1, TMEM158, AMHR2, PDPN, MAOA, RND1, POFUT4, C11orf58, BHLHA15, BLM, TMSB4X, AKAP19, ARMCX6, SNX32, TECTB,
ARHGDIG, ANXA2, CIB4, SPHKAP, PANX1, TNS4, PAQR6, TMEM269, FMN2, KBTBD11, FGF23, PGBD1, ACTA1, ATP6V1E2, STAR, MUC4, SMC1B, CBS, AFMID, DIRAS1, TCHH, ATP6V0E2, TNNI1, PIK3R5, STMN4,
BIRC7, UPB1, ARHGAP40, POU3F1, SLC2A3, DEFB136, RASSF2, HGD, CRLF1, TG, PEBP4, DRC2, DSG4, NT5C2, PPFIA3, AFF3, RPRM, SHISA2, SEC14L2, CDKL1, EPHA6, POU2F3, ZYX, CIB1, MSI1,
GPC2, OTUD7A, ASPN, DSN1, LAT, AEN, CIMAP3, TNFRSF9, GUCA2A, PATL2, CCL25, M1AP, HSD11B1, PPP1R36, CD55, CLHC1, PRKAR2B, NACAD, KCNH6, EMILIN3, CD96, DMTN, ZSCAN30, SYTL3, PEX5L,
SLC39A12, MYMK, GABRB2, ABRACL, PADI2, UPK2, APOL6, PSD, ESPL1, DNAI1, PCBD1, RUFY4, CPNE4, MAP6D1, IFI30, CACNA2D3, RASSF6, TNFRSF18, COL12A1, CHST3, TMEM236, CDHR3, GJC2, DNPH1, CALY,
NMRK2, LDLRAD3, LCN6, DCDC2, HOXD9, PTPRT, TCEAL7, CENATAC, ANXA13, CNN1, RNF208, EPCIP, TUBA1A, GPSM2, DYNLT2, SHOC1, NPR3, ROPN1L, RUBCNL, TAFA2, ST14, WDR17, CAMKV, GDF9, ELAPOR1,
HESX1, AK7, GRIA4, ITGAE, CHST13, MLPH, GUCA1A, IYD, DAZL, PPP1R1C, KCNMA1, CXCR6, TBX15, TTR, AMTN, CCDC110, SLC1A3, SYN2, NBL1, GGT7, KCNK10, PIWIL2, SYNDIG1, PDK3, CRYGN,
PMM1, PNMA8A, CACNB3, RAB33A, GATA5, RAB17, CRYM, UBE2U, VGLL2, WNT16, CCDC40, RHCE, DKK3, CELA1, STX11, KRT7, PPM1M, RTN4, SLC35G2, MYH13, FAM229A, CALM2, SYNM, GCGR, STN1,
CCDC30, SHISAL2A, OLR1, TAC1, STAB2, CD44, LYZL4, C14orf39, SV2C, CAMK2B, CD5L, RHOC, ARRB2, RIC3, DIXDC1, ACSBG2, PABIR2, HYDIN, HOXA1, PRMT2, FRZB, FMN1, GAP43, RNASE10, FGF5,
LMAN1L, SYPL2, PNMT, NDFIP1, ARID5A, GPR173, RFX2, ALDH3B1, SOX8, HBEGF, ASNS, CDH16, EIF3E, NPM2, PDGFC, PSAT1, MCAM, NRIP3, PIH1D2, AKNAD1, ZNF35, TTYH1, HTR6, DIPK1C, ADRB3,
MUC15, REEP2, LRRC27, SRSF12, NKAIN2, MDK, C1orf35, LY6G6D, ACAA1, SLC23A2, NOS1, CATSPERD, CDKN1A, PTGIS, ROR2, FADS6, CRTAC1, DPYSL5, SH2D6, S100A6, DDX25, PDE5A, SEC14L5, ERC2, PTK2B,
CRIPT, CALHM5, SHBG, OTUB2, TSPO2, LMO1, BPIFB1, SPATS1, HTR4, KISS1R, COL4A6, RELN, PCNX2, CACNA1H, STPG2, TRO, MKX, VWC2, MGARP, BMPER, SCN1B, GPNMB, EPHX1, TEX14, ENO2,
SLC30A2, TNNI2, C18orf32, DDIT4L, ALDH3A1, FGFR4, TBXA2R, TGFB2, IGFBPL1, ATP2B3, PNLIP, IL23A, SLCO1C1, NIPSNAP1, SCN3B, PKIB, KRT8, NUPR2, NXNL2, ABCA4, ABI3BP, C11orf52, WFIKKN2, KCNS3, ARHGEF39,
NPY4R, ALKBH2, SERP2, BEX3, ADTRP, ARHGAP36, ELOVL3, ESR2, RIPPLY1, MMP24, PDIA2, DYNLL1, DENND2D, S100A4, AARD, C4orf36, CPNE2, PHACTR1, SH3RF3, MMEL1, IL17B, MAT1A, OLFM1, LTF, BEX2,
HSF2BP, MTUS1, C11orf87, OTULIN, SCG5, STEAP2, SCN2A, RAD52, BOK, P2RY6, PDE6H, ADAMTS19, SLC5A1, TRIM67, AGXT, KCNC1, SOD3, PTGER3, GUCA2B, KCTD8, TMIGD3, KIRREL3, C16orf90, TSPO, ADGRV1,
MYRF, COL2A1, TINAG, LEAP2, CLDN6, C21orf58, ABCG4, CTHRC1, ANXA9, MYL4, LRRC36, CPNE9, TIMP1, ADAMTS8, IGIP, NYAP1, ABCA13, SPINK5, LCN10, CPNE6, SERPINA9, EPB41L1, ZNF385C, ILDR2, CFAP300,
NPC1L1, CRIP3, LIPC, S100A3, DNAH11, KCNU1, FERMT3, FAM149A, MMP23B, CLDN2, TPH2, FAM227B, GPX3, SNPH, GJD3, GAS2L3, ENOX1, ZNF221, MAGED2, DUSP26, KLHL29, CD83, NXPH1, TGM3, TEKT5,
SLC22A2, FHAD1, GPRIN2, SCRN1, ANXA5, TDRD9, SUSD3, HSPA1A, GPR62, CRYBA4, SNTB1, ERH, C1orf56, FZD2, TMEM63C, BDH2, CFAP276, VEGFD, LRP8, SLC1A2, OCLN, CCDC13, FNDC7, YPEL4, C9orf152,
SLC4A10, SFTPB, FAM178B, HACD2, USP11, TMEM40, RFX4, OPN5, MINDY4B, EDAR, MGST2, SPHK1, TM6SF1, CYB561D2, TPRG1, BTBD16, FKBP11, ERP27, C12orf75, NCBP2, SMARCA1, NRSN2, CSRP2, ECT2L, SPATA4,
SLC12A8, GABRA4, DSE, DSTN, SLC3A1, CCDC63, IHH, CRIPTO, REC114, CIMIP2C, CTDSPL, FGR, PEA15, GDF15, PIK3C2G, NR1H3, MYLK2, LRIT3, SNX31, FGF6, PLCH2, ZNF660, AHNAK2, WASF1, ABCC3,
SHISAL1, MLC1, DCP1B, RADX, WTIP, IRF5, PLET1, AREG, TMEM191C, ZP1, CFAP74, OSTN, WIF1, GJD4, PCDHAC2, GSG1, LINC02610, GPR37, GNAO1, IGFBP2, RRAS2, SLC22A7, RIMS2, SLC17A7, HEBP2,
CTXN3, MAP7D3, RDH12, ENKUR, TM4SF4, OR13J1, CFAP90, SPMIP11, MYH8, HAP1, MPLKIP, DUSP14, TRPV2, PRSS23, CRHBP, NFE2, CAPG, ACHE, GMFG, ASL, SFTPC, CEACAM16, HPRT1, GRAMD2A, THBS4,
SLC4A9, ASIC4, CCDC92, CKMT1B, PLEKHD1, REC8, EFCAB12, CARHSP1, FAM180A, MYO15B, PPIL6, AMN, DLL3, MSTN, HDX, CCK, ANGPT4, TMEM138, LRRN4CL, MMP12, GCKR, SMTNL1, RBP4, FRMD7, C6orf62,
PLB1, FKBP1B, CIMAP1C, INSL6, PROCA1, SPACA1, EPHA1, SH2D2A, MYBPC1, DYNLRB2, CEP112, IGSF23, NMRAL1, RGSL1, CRACDL, ADAM33, DRD1, ENAH, GLP2R, JPT1, SPOCK3, NAA11, NDN, C21orf140, DOK5,
TNNT1, PIPOX, CITED2, RHOF, SLC22A17, RHOU, E2F8, KLF14, MAMDC2, GFRA1, MMP10, DYRK3, KLRG2, CCDC68, NPPA, ANKRD2, SYT10, CDH8, GPR162, ZDHHC2, DDX17, FRAS1, MYH7, ARSB, PTH1R,
VASH2, BFSP2, LRTM2, TRPC7, GNAL, KRT80, CRYBB1, ZSCAN18, MYOZ1, ATP13A5, CHDH, MORN5, HPCAL4, ANKS1B, GDF11, FLYWCH2, RPS6KA6, TNFRSF4, CACNB4, NAP1L2, LCTL, AOPEP, PCSK1N, MAPK4, ATP2C2,
SMIM24, KRT18, SHISA4, SLC9B2, CYP46A1, TGFBI, CNTN1, EDN3, CAPN3, FJX1, TIGD4, HMGN3, C11orf65, GTSF1, ARMCX2, C1QL3, CD24, IL18, RASL10A, HSD3B1, MAP3K7CL, TOGARAM2, MSANTD1, AKIP1, CDHR1,
LECT2, KLHL34, ADAMTS20, LRAT, TRIM58, RTKN2, DRC1, TPPP3, KRT24, FBXO16, DHRS9, GPA33, PHLDA3, RGS22, SERINC2, NDP, SPAG16, DUSP29, CLDN7, STARD6, GRTP1, GPR119, BEX4, TSNAX, PCDH11X,
MISP3, YDJC, NINJ2, GREB1, HELT, GLT8D2, FBXO27, CREB3L4, HSBP1L1, HAPLN4, ACOXL, SUB1, TMEM232, KLHL13, SMARCAL1, AMN1, LAMC2, TMEM178A, RGS11, S100B, CCDC192, KCNK5, PLCB2, CD5, ALX4,
AK8, HACD4, RPL3, ZNF365, ARMC3, TCEAL5, RAB15, TWIST2, DNAJC5B, TMEM212, GPRASP2, CFAP52, S100A11, SNAP91, LRRC9, TXNDC2, SLC12A3, FAM110C, LRRC10B, ARHGAP15, ROBO3, AGER, EFS, GNG10, FSTL3,
PPP1R42, NPW, BTN1A1, SULT4A1, GALNT16, STK32A, BAALC, EPPK1, GABBR2, STPG1, P3H2, SPATA20, DCT, CLDN23, LGALS3, LGI2, ODAD2, BCAS1, CDCP1, SSMEM1, NUP43, FSIP2, SLC25A21, ZCCHC18, TMEM217,
LCN8, DHCR24, GNG13, JSRP1, CYP11A1, MTMR7, ACMSD, IZUMO1R, SLC24A2, RFX8, GPR15, LPIN3, PHGDH, CDO1, PRCP, POU2AF2, CNTFR, SCGB1C1, KIF1A, CFAP43, UNC80, CIT, GLRB, SLC26A4, ABAT,
FAM47E, C2orf80, PCARE, GPR85, GRM3, CTNND2, TMEM202, CEND1, KCNE5, ATP1A4, BCO1, OTOGL, PRPH, PIERCE2, GLDC, RPP25, IL22RA1, TMEM108, NT5C, C10orf67, THSD7A, ICAM4, CAVIN3, C1QL1, PIGF,
BCAN, CDA, MAP6, GPSM3, GDF7, INKA2, PPP1R1B, LYPD6B, ANKDD1B, CLXN, KLHDC9, DEFB135, RSPH9, ANKRD55, CHRNG, ABCB11, BAMBI, KCNF1, RAD51B, MRLN, PPP1R3G, NLRC3, CCDC136, CALHM6, DUSP13A,
NIBAN1, PTGR1, SPATA21, HMCN1, GUCA1B, TPM2, GRIN2C, ATP1B4, ZCCHC12, CPA3, BCO2, KLC3, ZC3H12D, SLC6A15, SHD

Decreased expression (746):
ABCB9, ABCC9, ABHD17C, ABHD18, ABHD5, ABLIM1, ABLIM2, ABTB3, ACAA2, ACACB, ACAD11, ACADM, ACADVL, ACAT1, ACO2, ACOT11, ACOX1, ACOX3, ACSBG1, ACSL1, ACSS1, ACTC1, ADAM19, ADAMTS7, ADAMTSL5,
ADGRE5, ADGRL1, ADHFE1, ADI1, ADK, ADPRHL1, ADRA1B, AFG3L2, AGTRAP, AIFM1, AK3, AKAP1, ALAD, ALAS1, ALDH2, ALDH5A1, ALDH6A1, ALDH9A1, ALPK2, ALPK3, ALS2, ANK1, ANK2, ANKH, ANKRD23,
ANKS1A, ANTXR2, AP1AR, AP1B1, AP2A2, APBA3, APLN, APMAP, ARAP1, ARC, ARHGEF10L, ARHGEF11, ARMH3, ARRDC4, ART1, ART3, ASAP3, ASB10, ASB11, ASB14, ASB15, ASB18, ASB2, ASB5, ASXL1,
ATG9A, ATP1A1, ATP1A3, ATP23, ATP2A1, ATP2A2, ATP5F1A, ATP6V0A1, ATPAF1, ATXN2, AUTS2, B3GALT2, B3GLCT, BAG3, BCAT1, BCAT2, BCKDHB, BCL11B, BCL2L13, BCL9, BIN2, BLTP2, C19orf47, C6orf136, C7orf57,
CACFD1, CACNA1C, CACNA2D2, CACNG6, CAD, CADM4, CALCA, CAMK2A, CAMTA2, CAND2, CARD14, CARD6, CARS1, CASP6, CATSPER3, CAVIN4, CCHCR1, CD36, CDK18, CDK5RAP2, CDNF, CDYL2, CENPA, CENPI, CEP70,
CEP85, CFAP157, CFAP20DC, CHAC2, CHPT1, CHST14, CISH, CITED4, CKMT2, CLASP1, CLCN1, CLPX, CLUH, CMTM6, CNST, CNTN2, COG6, COLQ, COQ10A, COQ3, COQ5, CORIN, COX15, CPEB3, CPN2,
CPPED1, CPT1B, CPT2, CRACR2A, CRAT, CRHR2, CRIP2, CRY1, CRYZ, CTH, CTSD, CYFIP2, D2HGDH, DBH, DECR1, DEF8, DELE1, DENND1A, DENND4B, DEPDC7, DGAT2, DHRS11, DIP2B, DIS3L, DLST,
DMPK, DNAAF3, DNAJC16, DNAJC25, DNASE2, DPYD, DPYSL4, DUSP18, DUSP22, DUSP7, DVL3, DYSF, E2F6, ECH1, ECHS1, ECI2, EDNRA, EEPD1, EFNB3, EGR1, EHD4, EHHADH, EIF4G1, EIF4G3, ELMO2,
EML1, ENO3, ENTPD5, EPHA4, EPHB3, EPN3, ESM1, ESYT1, ETFA, ETFDH, ETFRF1, EVI5L, F11R, FAH, FAHD1, FAM174B, FAM185A, FAM234A, FAM241A, FAM81A, FANCC, FASTKD4, FBLIM1, FBXO10, FBXO21,
FBXO44, FGD1, FGF13, FGF16, FGF4, FGFR2, FHL2, FIG4, FIGNL2, FITM1, FITM2, FKBP3, FKBP4, FNDC5, FOCAD, FRMD4A, FRMD5, FSD2, FZD7, GAL3ST3, GALM, GALNT10, GALT, GATD3, GCA,
GCDH, GCLM, GCSH, GDPD4, GGA2, GGCX, GHRL, GINM1, GJA1, GNA12, GNPAT, GNS, GOT2, GPAM, GPC1, GPLD1, GPR155, GPR157, GPR27, GPSM1, GPT, GPT2, GRAMD1B, GRAMD1C, GRK6,
GRM1, GRSF1, GTPBP2, GYS1, H1-0, HADHA, HADHB, HAPLN1, HDAC11, HDLBP, HERPUD1, HES1, HHATL, HIBADH, HIBCH, HJV, HK1, HK2, HMGCS2, HPS4, HRC, HSD17B4, HSD17B7, HSD3B7, HSDL2,
IDH1, IDH3A, IDUA, IER2, IGFALS, IL10RB, IL1B, IMMT, IMPA2, INPPL1, INSYN1, IP6K3, IPO13, IPO8, IRF7, IRF9, IRGQ, IRX1, IRX3, ISOC1, ITGB1BP2, ITGB6, IVD, JOSD1, KAT14,
KCNA7, KCNH2, KCNIP2, KCNJ11, KCNJ14, KCNK3, KCNN1, KCTD9, KIAA0319L, KIAA1549, KIAA1614, KIF16B, KIFC3, KIZ, KLF10, KLHDC1, KLHDC8A, KLHL38, KMT5C, KRT222, KSR2, KY, KYAT3, LAMC1, LAP3,
LBH, LCLAT1, LDB3, LMAN2L, LMO7, LMOD3, LPAR4, LPCAT3, LPIN1, LRG1, LRP3, LRP5, LRRC14B, LRRC15, LRRC39, LRRC4B, LRTM1, LSMEM2, LYNX1, LYSMD4, MACROD2, MAGIX, MAN1C1, MAN2A2, MAN2B2,
MAPK14, MAPK8IP3, MARS1, MARVELD2, MAST2, MATCAP1, MAVS, MAZ, MCCC1, MCCC2, MCM2, MCU, ME1, MEAK7, MED12, MEF2D, MFN1, MFN2, MGST1, MID1IP1, MLXIPL, MMAB, MMP15, MOCS1, MPC2,
MRAP2, MRAS, MREG, MRPL9, MRPS2, MRTFA, MSL3, MTERF2, MTFP1, MTHFR, MTR, MTRES1, MYADM, MYADML2, MYBPC3, MYH6, MYH7B, MYL11, MYLK3, MYLK4, MYOCD, MYOM1, MYOM2, MYORG, MYOZ2,
MYPN, MYZAP, NAA40, NAA60, NAPRT, NARF, NARS2, NAV2, NBAS, NCEH1, NDRG2, NDRG4, NDUFS1, NECTIN2, NEU3, NIPSNAP2, NLRX1, NMNAT1, NMNAT3, NNT, NOG, NOL3, NPR2, NRBP2, NRN1,
NSDHL, NSF, NT5C1A, NUDT13, NUP210, NUP62, NUS1, NXPH3, OAT, OBSCN, OGDH, OGDHL, OGN, OLFML2B, OMA1, OMP, OPTN, OXNAD1, P2RX6, P2RY1, P4HA2, PACS1, PACS2, PACSIN3, PAIP2B,
PALS2, PANK4, PAQR4, PAQR9, PARD6G, PARP12, PAXIP1, PCCB, PCDHB14, PCYT2, PDE4A, PDE7A, PDF, PDHX, PDILT, PDK2, PDP2, PDPR, PDSS1, PDZRN4, PERM1, PEX11A, PFKFB1, PFKL, PFKM,
PFN2, PGAP2, PGCKA1, PHLDA1, PHYH, PHYHIP, PIGO, PIGS, PIK3C2B, PINK1, PITPNC1, PLBD1, PLEK, PLEKHA6, PLEKHH3, PLIN3, PLIN4, PLIN5, PLLP, PLN, PLPP5, PLSCR5, PLXNB1, PLXNB2, PNPLA7,
POGK, POLDIP2, POLG, POLR2M, POU6F1, PPA1, PPARA, PPCS, PPIP5K1, PPP1R13L, PPP1R14C, PPTC7, PRRG1, PRSS55, PRXL2A, PSAP, PTCD2, PTDSS1, PTGES3L, PTGR3, PTPN11, PWP2, PXMP2, PYGL, PYGM,
QRSL1, QSOX2, R3HDM2, RAI2, RALB, RAP1GAP2, RBFOX1, RBM20, RBPMS2, RCBTB2, RECQL4, REEP6, RGMA, RGS6, RHBDL3, RHOT2, RILPL1, RIPOR2, RMND1, RNF40, RORC, RPAP1, RPH3AL, RPL3L, RPS6KA2,
RPUSD4, RRS1, RSAD1, RTN4IP1, RTN4R, RUFY1, RXRA, SAMHD1, SCIMP, SCN10A, SCN4A, SCN4B, SCN5A, SCP2, SCT, SEC31A, SEC31B, SEC61A2, SESN1, SH3GL3, SH3KBP1, SH3RF2, SHMT1, SHROOM3, SIDT2,
SIRT3, SLC12A7, SLC18B1, SLC19A1, SLC22A23, SLC22A3, SLC22A5, SLC25A10, SLC25A11, SLC25A12, SLC25A13, SLC25A20, SLC25A22, SLC25A34, SLC25A4, SLC25A42, SLC27A1, SLC29A1, SLC29A2, SLC2A4, SLC35C1, SLC36A2, SLC39A11, SLC39A14, SLC3A2,
SLC41A1, SLC41A3, SLC44A2, SLC45A4, SLC4A3, SLC5A6, SLC67A1, SLC6A6, SLCO3A1, SMAP2, SMARCD1, SMCO1, SMCO4, SMTNL2, SMYD1, SNX8, SOD2, SORBS1, SORD, SPATS2, SPEG, SPRY4, SRGAP1, SRGAP2, SRL,
SRRM4, SSPN, ST3GAL4, STARD7, STAT1, STEAP3, STON2, STRADB, STX17, SUCLG2, SUV39H2, SVIL, SYNJ2, SYNPO2L, SYT17, SYT7, TACO1, TANGO6, TBC1D24, TBX5, TFPI, TGFBR3L, TGM2, TICAM1, TIGAR,
TLE2, TM9SF1, TMEM106A, TMEM150C, TMEM171, TMEM182, TMEM218, TMEM25, TMEM38A, TMEM47, TMEM63B, TMEM65, TMEM82, TMEM94, TMOD4, TMTC4, TMX2, TNFAIP8, TNNI3K, TNNT2, TNS2, TNS3, TOP1MT, TRABD2B, TRIM54,
TRIM55, TRIM68, TRIP10, TRIP6, TRMT5, TRPM4, TSC22D4, TSPAN10, TSPAN17, TSPAN33, TTC19, TTC39C, TTL, TTLL1, TUBB1, TXLNB, UAP1, UBE3B, UBR2, ULK1, UNG, UQCC1, USH1C, USP20, VARS1,
VARS2, VASP, VDAC1, VEGFA, VOPP1, VWA8, WNK2, WNK4, XPNPEP2, XYLT1, YBX2, YIPF7, ZC2HC1C, ZDHHC14, ZFP36, ZNF142, ZNF248, ZNF532, ZNF629, ZNRF1, ZSWIM5
